Organism: Homo sapiens
Source: Enrichr library RNAseq Automatic GEO Signatures Human
Set type: genes differentially expressed between conditions of a GEO RNA-seq study

Up-regulated or higher (250):
ABC7-42404400C24.1, ABCC3, AC010547.9, AC026348.1, ACADS, ADAMTSL5, ADGRA2, ADSS1, ALDH1L2, ANKMY1, ANKRD10, ANKRD23, APPBP2, ARHGAP11B, ARHGAP33, ARID2, ARPIN, ARVCF, ASPRV1, AXIN2, B4GALNT1, BACE1, BAHCC1, BEND3P3, BICRAL,
BTBD2, C5AR1, CACNA1G, CACNA1H, CACNG7, CBFA2T3, CCDC136, CCDC144A, CCDC18, CDH23, CDK18, CELSR1, CELSR2, CEP152, CEP95, CERS4, CFAP184, CH17-5A7.1, CILK1, CLEC2D, CLHC1, CLIP2, COL26A1, CRTC1, CSMD1,
CTD-2550O8.5, CTD-3092A11.1, CTDSP2, CUX1, DBF4B, DCAKD, DGCR5, DNAJC2, DNM1, DRGX, DRP2, E2F8, EBF4, ECHDC2, ELFN2, EPHA10, ERFE, EXPH5, EYA3, FAM234A, FBLN7, FBXO17, FBXO42, FBXW8, FER1L4,
FGD1, FGF11, FOXJ2, FOXM1, FOXN4, GABPB2, GABRP, GAREM2, GIPC3, GLI2, GNG7, GPHRB, GPR153, H6PD, HDAC6, HECA, HECTD4, HEYL, HGH1, HIVEP3, HOXA7, HR, IFNWP19, IL18R1, ILF3,
INHBB, IRS1, JAKMIP1, KANK3, KAT14, KAT8, KCNC3, KCTD13, KIF24, KLHL22, LHPP, LMTK1, LRIG2, LRRC37A, LRRC37A3, LRRIQ1, LRRK1, LRRN2, LTBP2, MAML2, MAPT, MARK4, MAU2, MKI67, MLXIPL,
MN1, MSH5, MTCL2, MUC3A, MVB12B, MYO15B, MYO9B, MYRF, NAGLU, NAV2, NCOR2, NECAB2, NFIX, NKAIN1, NLGN2, NLRX1, NMNAT1, NMNAT3, NPIPB4, NPTXR, OLFM2, OSBPL5, P4HTM, PALM, PAN2,
PBX3, PC, PCLO, PDE10A, PDE2A, PDE4A, PGAM1P7, PGAP1, PHF2, PIGL, PIP5K1C, PITPNM3, POU6F1, PPARD, PPFIA4, PPIL2, PPP4R1, PRAF2, PRDM16, PRICKLE1, PRPF38B, PRR36, PRX, PTPN9, PWWP2A,
QRICH2, R3HDM2, RAB11FIP1P1, RAB36, RASA4, RASD2, RASEF, RASGEF1C, RECQL5, RILPL1, RLF, RNF157, RNF213, RP11-124L9.2, RP11-315D16.2, RP4-740C4.5, RUMY1, RUMY4, SBK1, SCARF2, SCG2, SCGB3A2, SELENON, SEMA3F, SENP6,
SH3KBP1, SHANK3, SIPA1L3, SLC22A23, SLC6A6, SLC6A9, SMAD6, SOBP, SPRED3, ST8SIA5, STAG3L1, SUPT20H, SYCE2, SYT12, SYT15, TBC1D16, TCF7L1, TECPR2, TEKTIP1, TEX101, TFAP2A, TLE2, TLE3, TMCO4, TMEM8B,
TP53I11, TRMT10B, TRPC1, TSPAN18, TTYH3, VIPR2, WNK2, YBX2, ZCCHC14, ZCCHC24, ZFP3, ZFP41, ZFP90, ZMIZ1, ZNF112, ZNF20, ZNF251, ZNF469, ZNF514, ZNF564, ZNF701, ZNF814, ZP3, ZRANB1, ZSWIM9

Down-regulated or lower (250):
CSF2RA, GALE, MAGEA12, AGR2, NPHP3-ACAD11, PTGES, NRIP3, ACAA1, ATP6V0E1, VKORC1, PSMD8, KRT8, STC1, PGAM1, CHIC1, INSL4, NDUFB8, REEP1, TNFSF9, SFXN2, SLC11A2, BUD23, ADAP2, DHRS7, KYNU,
ANXA3, DIRAS3, TEX264, SACK1A, RGL1, PTDSS1, CYP2S1, ARPC2, NDUFS3, TM4SF4, NDUFA9, SERPINE2, SNX12, CYB5R1, TIMP4, TMED4, AC012512.1, USP39, SERPINH1, RAB3A, CCT7, DCLK1, TPM1, ELL3, ABHD12,
MED8, EHF, GAPDH, ALG1, PLOD2, MRPL28, EMC7, TPI1, ANKRD46, PDIA5, PNMA2, AL513122.2, ATP6V1D, PLEK2, VSIR, DERL2, NEU1, IGFBP1, C1QTNF6, ASL, NANS, NMD3, MAGEA6, UROD, AL022067.1,
LBH, ARG2, DNASE1L1, CALR, LMBRD1, MICB, TMED1, GCAT, PEX11B, POLR1E, TRUB2, VPS25, SLC39A10, P4HA1, TSPAN1, CCT3, VAT1, CCNE2, ANTXR2, STOM, SLC30A7, SSR1, HSD3B7, AKR1C1, TGFA,
HRCT1, NUP35, FGFBP1, CD68, ELOVL1, MLLT11, STX3, SEC23B, AGMAT, GAP43, MFAP5, FABP3, EMC3, MFSD1, RARS1, SMPD1, MYO5B, ADPGK, GJB5, RMDN3, IL1RAP, FAAH2, MAGED2, KRT18, TRAPPC4,
AP1S1, TIMM29, OSGEP, CASP4, HPS5, KIAA0319L, DNAJB9, EIF3I, STK17A, ANKRD1, BCAP31, ABHD14A, ULBP2, SLC25A20, BTD, INPP4B, TXN2, SYNGR2, SBDS, CHFR, HARS1, TRIM16, GATD3, NECAP1, RTCB,
CCT2, SLC39A8, SUGCT, SLC25A17, CLIC3, VTN, ADGRF4, GPRC5C, ITGB6, AKR7A2, TIGAR, NGLY1, B3GAT3, STX12, MYO16, HCCS, UTP6, EIF6, RHOC, PCOLCE2, TMED9, MAGEA3, RBFA, EXOSC1, SLC35D2,
PSMC2, DCBLD1, CTC-429P9.4, C3orf52, RINT1, ANXA2, THOC5, CCDC50, CD47, SCML1, SLC26A2, HMOX2, CASP1, TMEM53, MYL9, GLA, SERPINB5, NT5E, SRPRB, UBXN8, RP11-977G19.10, TRIP6, RPN1, C1GALT1C1, PPIB,
HSD17B10, RAET1G, GLMP, DPCD, SLC38A6, NSDHL, SRSF9, DERL1, ELAPOR1, PTTG1IP, TWF2, OSTF1, CD63, CHST2, CHRM3, FGGY, GIPC1, RFC2, ADGRG1, RAB5C, PROCR, YARS2, ETV5, MAGEB2, YPEL5,
PON2, MRPS30, GTF2E2, TXNDC15, MICA, ALDOC, QPRT, NNMT, TOR1B, SNX17, COPS3, NSFL1C, HYAL1, STAG3L3, AHCY, PCYT2, ORMDL2, ABCG2, CCN3, UQCRC2, SESN3, GLIPR1, DRG1, CXADR, SARS1

Gene list: Ilf3 Establishment Antiviral Interferon GSE130618 1
Study: GSE130618
